3hr danazol
Rattus norvegicus, Enrichr library TG GATES 2020

Set type: genes differentially expressed in rat or human cells and tissues after a compound
Resource: https://toxico.nibiohn.go.jp/english/

Genes (164):
Ncald, Pkdcc, Tnfaip2, Arrdc2, Klf9, Dnmbp, Rchy1, Arl8b, Trim14, Fbxo46, Apol9a, Pgpep1, Zfand2a, Prox1, ZNF638, Kank1, ZMIZ1OS1, Lpin1, Pptc7, Irf2bp2, Fkbp5, Slc4a1, Hes1, Nup98, Klf10,
Tmem268, Gadd45g, Anks4b, Zfp385b, Pla2g4a, Tsku, Hyls1, COX20B, Dnajb9, Cited4, Ednra, Cish, Dclre1a, Nfkbia, Slc13a5, Klhl25, Epha2, Bcar3, Nip7, Nedd9, Nox4, Plcxd2, Fzd4, Ahcyl2, Grem2,
Hnrnpd, Cxhxorf38, Nmd3, Zfp592, Por, Cib2, Dusp1, Gdf15, Gramd4, Alas1, Cdc42ep3, Dact2, Phldb2, Gcnt2, Rtp3, Eif1a, Stard13, Riok2, Tet3, Mdfic, Slc22a8, Nfkbiz, Akap8l, Mphosph10, Usp18,
Zfp639, Vldlr, Tshz1, Eri2, Pus3, Gpr146, Ppan, Nim1k, Tjp3, Insig1, Ctr9, Arsl, Cideb, Fxyd1, Sds, Gabpb1, Klf3, Ctdspl, Polg2, Palmd, Zfp189, LOC100912151, Nr0b2, Zfp420, Rapgef5,
Foxo3, Ltbp4, Dusp7, Cacnb2, Raph1, Inhba, Hykk, Hjv, Obi1, Nutf2, Coq10b, Smad3, Got1, Epha3, Klf2, Tbc1d8, Fbxo30, Ifitm3, Pde4b, Zfp655, Fam20c, Cebpb, Tent5a, Naa16, Vbp1,
Fpgs, Vasp, Tnfaip3, Filip1l, Mkrn1, Lpar6, Cxxc5, B4galt5, Edem1, Il1rn, Tjp2, Rsrp1, LOC100911030, Nat9, Slfn3, Ramac, Camk2d, Herpud1, Id4, Rnf125, Gpsm2, Pltp, Arhgef26, Rreb1, Rell1,
Rhpn2, Ldaf1, Pprc1, Lurap1l, Ca1, Oaf, RGD1559600, LOC100910558, Sgk1, Lrig1, Slc25a25, LOC100909928, Baiap2l1, Lancl1
